Gene list: CPC002 HCC515 24H-methotrimeprazine maleat salt-10.0
Species: Homo sapiens
Database: Enrichr library LINCS L1000 Chem Pert
Set type: genes differentially expressed after treatment with a drug or compound
Resource: https://clue.io/

Up-regulated or higher (70):
- DEFB1 (defensin beta 1)
- LETM1 (leucine zipper and EF-hand containing transmembrane protein 1)
- MEAK7 (MTOR associated protein MEAK7)
- GOLPH3 (golgi phosphoprotein 3)
- IFNA2 (interferon alpha 2)
- P2RY13 (purinergic receptor P2Y13)
- CCND3 (cyclin D3)
- CHRNB3 (cholinergic receptor nicotinic beta 3 subunit)
- TNK2 (tyrosine kinase non receptor 2)
- TAFAZZIN (tafazzin, phospholipid-lysophospholipid transacylase)
- IPO9 (importin 9)
- BUB1 (BUB1 mitotic checkpoint serine/threonine kinase)
- TBC1D1 (TBC1 domain family member 1)
- BAHCC1 (BAH domain and coiled-coil containing 1)
- ATN1 (atrophin 1)
- GAPDH (glyceraldehyde-3-phosphate dehydrogenase)
- OSBPL7 (oxysterol binding protein like 7)
- PDS5A (PDS5 cohesin associated factor A)
- SNHG20 (small nucleolar RNA host gene 20)
- FZD2 (frizzled class receptor 2)
- KCNJ13 (potassium inwardly rectifying channel subfamily J member 13)
- DNAH3 (dynein axonemal heavy chain 3)
- CYP2E1 (cytochrome P450 family 2 subfamily E member 1)
- ACTL7B (actin like 7B)
- APOBEC3A (apolipoprotein B mRNA editing enzyme catalytic subunit 3A)
- ACTL8 (actin like 8)
- GATA2 (GATA binding protein 2)
- NRXN2 (neurexin 2)
- BAZ2A (bromodomain adjacent to zinc finger domain 2A)
- CTNNAL1 (catenin alpha like 1)
- DOCK9 (dedicator of cytokinesis 9)
- IGFALS (insulin like growth factor binding protein acid labile subunit)
- MVB12B (multivesicular body subunit 12B)
- LAP3 (leucine aminopeptidase 3)
- ADRA1A (adrenoceptor alpha 1A)
- CTRB2 (chymotrypsinogen B2)
- CRB1 (crumbs cell polarity complex component 1)
- KLC2 (kinesin light chain 2)
- CLGN (calmegin)
- B3GALT1 (beta-1,3-galactosyltransferase 1)
- ASPH (aspartate beta-hydroxylase)
- KARS1 (lysyl-tRNA synthetase 1)
- GLRX (glutaredoxin)
- ERAP1 (endoplasmic reticulum aminopeptidase 1)
- GABRA6 (gamma-aminobutyric acid type A receptor subunit alpha6)
- NUP210 (nucleoporin 210)
- TAPBPL (TAP binding protein like)
- ASB4 (ankyrin repeat and SOCS box containing 4)
- HCK (HCK proto-oncogene, Src family tyrosine kinase)
- RRP1B (ribosomal RNA processing 1B)
- GCAT (glycine C-acetyltransferase)
- IER3 (immediate early response 3)
- CLN5 (CLN5 lysosomal BMP synthase)
- FAM234B (family with sequence similarity 234 member B)
- C6orf47 (chromosome 6 open reading frame 47)
- KCNJ14 (potassium inwardly rectifying channel subfamily J member 14)
- IL16 (interleukin 16)
- CTSE (cathepsin E)
- MOG (myelin oligodendrocyte glycoprotein)
- MACF1 (microtubule actin crosslinking factor 1)
- ERVMER34-1 (endogenous retrovirus group MER34 member 1, envelope)
- XPNPEP1 (X-prolyl aminopeptidase 1)
- SNX11 (sorting nexin 11)
- CBLL1 (Cbl proto-oncogene like 1)
- CRBN (cereblon)
- IFNAR1 (interferon alpha and beta receptor subunit 1)
- DUSP7 (dual specificity phosphatase 7)
- OTOF (otoferlin)
- MARS1 (methionyl-tRNA synthetase 1)
- HNRNPH2 (heterogeneous nuclear ribonucleoprotein H2)

Down-regulated or lower (44):
FAM120A, RPL39L, IGFBP1, PPFIBP2, DPYD, NRSN2, GPKOW, AGPAT2, ABCF3, CASP1, HPCAL4, IGFBP2, LHFPL6, FMO2, IPO7, ATP6V1D, AP3S2, DTX2, DHRS2, KIF5C, PDIA6, CRK, CDC5L, CRISP3, NR4A3,
ZNF91, TCF12, ATP7A, NCAPD2, ALDH3A2, GATA3, OXA1L, CTNNA1, CASP2, DICER1, C10orf95, ADAMTS9, CAPRIN2, BEX4, TP53BP1, PRB1, KCND2, KDR, FBXW7
